Organism: Homo sapiens
Source: Harmonizome dataset LINCS L1000 CMAP Chemical Perturbation Consensus Signatures
Set type: small molecule perturbation
Association: gene-small molecule associations by differential expression of gene following small molecule perturbation
Measurement: gene expression by L1000 assay

Increased expression (175):
TERF1, DPYSL3, DMXL1, PRRC2A, CARM1, ARFGEF1, ABCA6, FAT4, MYRF, DAG1, TMEM50A, SPON1, INF2, ENGASE, BAZ2A, EXTL3, ITSN1, HACD2, PLXNB3, MAP1S, PRRC2C, MTR, B4GALT2, SH2D2A, TNK2,
DST, ZNF217, SPTAN1, BICRA, PRKDC, ADH1B, TNFRSF8, GLDC, BGN, CIC, COL7A1, EPB41L2, SLC67A1, RASSF2, MPRIP, GPR153, PDGFB, FAM222B, GAA, CSK, LOXL1, XPO1, KLK8, DOCK6, SYNE2,
PPP1R16B, SMARCC1, POU5F1P3, MOB1A, PA2G4, EIF4G2, PIGZ, KIF21B, SH3PXD2A, STX16, F11, UBR5, GGA3, RAD54L2, TRAPPC10, FHOD3, CELSR2, EIF5B, CKAP5, ZYX, ZC3H13, KDM5C, CPSF1, NKTR, FURIN,
CLK2, HSD17B1, AATF, PYGB, DCTN1, PNPLA6, SERPINA5, ZNF160, CACNG4, IL22RA1, TCF3, SLC35E2B, PMEPA1, ANGEL1, MDN1, LRFN3, ACIN1, RASSF7, KMT2D, EPHB4, FBXW12, EVPL, PLXNB1, HELZ, RUNX1T1,
CLIP2, HELLS, RNF31, TUBB6, NOP56, MYO1D, EFCAB14, GUCY2C, KLK11, ZNF611, TRIM22, ROCK1, HAUS2, GRINA, HS2ST1, TUBG1, LIMK2, SLC19A3, YEATS2, HNRNPA3, EPS8L2, PLIN1, SMC1A, SERINC5, SOX4,
KMT2B, IGSF3, SCRIB, CD70, PARP1, DHX30, KPNB1, ATP8B1, VPS13B, CDKN1A, AHNAK2, TRAM2, CBX1, AKAP1, NPR1, CHD9, MYBL2, TNPO2, DCAF15, BPTF, MICAL3, CHSY1, XPC, YTHDC2, GYG2,
MTDH, FAAP24, HDAC9, SLC35C1, CHAF1A, MYO7B, PLOD3, ARID3A, OR3A3, FILIP1L, KCNK5, EPPK1, AGRN, BICD1, MROH7, FRMD4B, NCKIPSD, CD81, ZC2HC1A, MMP28, API5, FOXO1, ZDHHC17, GABRE, ALPP

Decreased expression (173):
PYCR1, HLA-DMA, CSTA, HLA-DRB6, OGFRL1, LDAF1, IFT46, ZNF253, POLR2G, FHIT, RNASE6, COX17, TGFBR1, CASQ2, RPP30, CACYBP, KLRB1, LYZ, CCDC59, S100P, SNX3, GPN1, CHRNB1, CSF2RA, GPR65,
RIT1, GABPA, PIK3C3, DCAF17, VPS50, KRT33B, RPL23AP7, MED21, VAMP8, LTF, TLR1, MYF6, JCHAIN, HLA-DMB, LYRM4, LST1, CSTF2, MANEA, DBR1, EMC6, EAF2, PLPP3, SF3B5, POT1, PIERCE1,
MRPL49, SLC15A2, FAM114A1, TMEM209, PRPF18, PTTG3P, CD3D, IL1B, ARSB, AFF4, FSTL4, CPED1, RBM48, MYL4, P3H2, DERL2, NPL, NDUFB2, GLB1L, CLEC4A, ITGAE, REPS2, TEX41, PIAS2, BAG4,
MCTP1, CD86, IDI2-AS1, MRPL48, SIRPB1, STX8, SERPINI1, FYB1, FOXN3-AS2, HIKESHI, AIMP1, HBD, SSR2, QSER1, MYOZ2, KYNU, CLN5, CAPN6, MRPS33, GIN1, NFE2L2, SH3BGR, BLVRB, AMOT, BRIX1,
NOP10, MYH6, ETV3, NECAP1, S100A9, ATF7, KRT34, ATP12A, CASP1, PARK7, CCDC82, MB, CD83, CXCL13, HPGDS, CDKAL1, MYL11, TNFSF13, LGALS2, TRMT2B, PRLR, SAT1, SNRPD2, C1orf54, GPR18,
APTX, DUS4L, MARCHF5, HMGN2, HIPK3, H2AC8, HLA-DRA, GUF1, GRIA2, MKLN1, STK16, RPL34, MTHFR, MTHFD2L, ATP5MJ, MANF, BCL2A1, ACTR3B, CYBRD1, HEMK2, ATP5MG, GDNF, ENSA, MIS12, LIPF,
MAPK10, MS4A6A, DET1, ANAPC13, KRT38, PGGT1B, BIN2, GMCL1, TXLNG, CKS1B, CD48, TIMM8A, DDI2, ZKSCAN8, NCF4, TTN, JAK2, E2F6, ATP8B4, FGL2, ERO1B, S100A8, LPAR6

Gene list: BRD-K13973870
